Organism: Homo sapiens
Source: Harmonizome dataset Tahoe Therapeutics Tahoe 100M Perturbation Atlas
Set type: drug perturbation
Association: gene-drug perturbation associations by differential expression of gene following drug perturbation
Measurement: gene expression by RNA-seq

Increased expression (100):
HMGA1, RPS12, PSD3, WWTR1, RPS8, RUNX1, IGF2BP3, RPS6, RPL5, RPL31, BICD1, PODXL, MT2A, SDCCAG8, RPL36, EMP1, RPS29, CAPRIN2, RPL37A, RPS3, BCAR3, CAPN2, MBNL1, PRG2, FTL,
RAB7A, SLC20A1, HIVEP3, DPYD, RPLP2, RPL9, RPS13, TPT1, RPS25, PYGB, RPS23, RPS10, KTN1, RPL26, RAB27B, PABPC1, IGF2BP2, NTSR1, RPL36A, RPS17, TNFRSF6B, SMYD3, RAP2B, ITGB4, TIMP2,
RPL13A, ANKRD12, ATP1B3, RACK1, ZDHHC14, RPLP1, RPL27, PHLDA1, GCLM, RPS27A, LRCH3, HSP90AA1, RPL7A, NFAT5, CRIM1, IQCJ-SCHIP1, LUC7L3, ANXA2, TTC3, HERC4, CNIH3, SHC3, CSNK1A1, RPL28, FMNL2,
NPAS2, ZEB1, IARS1, AKAP9, PCBP2, ATP2B4, SEPTIN9, MKLN1, RPL37, DOCK5, CADM2, WNK1, FOSL1, PCDH1, SH3TC2, TBCA, UBE2E3, ERBIN, PRKAG2, RNF182, TSC22D1, DOCK11, RPS27, CD44, TOP1

Decreased expression (100):
TP63, ERRFI1, HSP90B1, TMSB4X, DST, PTMA, STAT1, HSPA5, RASSF8, CANX, NPM1, SERPINE1, HLA-B, PARP14, WARS1, SRGN, SOD2, RIGI, ZNF217, GBE1, SCD, HSP90AB1, TMSB10, TM4SF1, IFIT3,
SEMA3A, ZMYND8, SEMA3C, IFIH1, PDE10A, BIRC3, RNF213, TNS3, CXCL8, DDX60L, SPAG9, LOXL2, RAI1, SDC4, NAMPT, ERO1A, EFNA5, CENPF, EREG, TRIO, KDM3A, PLSCR1, ADAM10, IFI6, PGK1,
TMEM123, HDLBP, LOC112694756, IFIT2, PHLDB2, ZFP36L1, SLC4A7, GCNT2, VCL, DNAJC5, MYOF, ZNFX1, HNRNPA2B1, ZC3HAV1, LRRC49, H1-0, BIRC2, HNRNPU, VMP1, PDIA3, COL5A2, ANXA1, EIF4G1, TGM2, IFIT1,
SMG1, SRRM2, SP100, DNER, SMCHD1, LDHA, ARHGAP5, PLIN2, MYH9, DYNC1H1, HLA-E, CCDC47, ANKIB1, CAMTA1, UAP1, PNPT1, DDX17, IFITM1, CLTC, EZR, ANLN, CDK12, HOOK2, B2M, DENND1A

Set: Ipatasertib_MIA PaCa-2
Ipatasertib perturbation in MIA PaCa-2 cell line (Tahoe Therapeutics)
